Organism: Homo sapiens
Source: Enrichr library LINCS L1000 Chem Pert
Set type: genes differentially expressed after treatment with a drug or compound
Resource: https://clue.io/

Up-regulated or higher (68):
ADAP2, AFF1, AHNAK, AMIGO2, AP1M2, ART3, ASIC2, ATP2B3, ATP6V0B, ATXN2L, BICD2, BTC, C5, CAPN9, CCL22, CCL5, CFLAR, CIB2, CLDN7, CLEC4M, COPS3, CREB3L1, CRYZ, DEXI, DHRS2,
DICER1, DNAJC4, DPY19L2P2, DST, EHD1, EHMT1, ESS2, EVA1B, FAM120A, FAM222B, FMO2, FUS, FYN, G3BP2, GFAP, GLUD2, GRWD1, HEBP1, HLF, HLTF, HNRNPL, HOXA11, HTRA1, ITGAE, KNOP1,
NALF2, NFX1, NOP14-AS1, PLA2G15, RALGDS, RFNG, S100A13, SATB1, SDHB, SH3BP5, SLC25A46, SLC37A4, SMARCA4, SOX11, SQOR, TIMELESS, TIPARP, ZNF287

Down-regulated or lower (73):
AAMDC, ABCC8, ABHD6, ADAMTS8, ADCY9, ADK, AKAP13, ANKRD34C, APEH, API5, APMAP, BAZ2A, BNIP3, CAPNS1, CASP10, CBLL1, CEP104, CEP85, CRY2, CTRB2, CTTN, CYP2C9, CYP2E1, EAPP, FAM234B,
GNS, GPR137, HUNK, HUS1, IDH2, IFT74, IL1R1, INTS9, ITGA2B, ITGA5, ITGA6, ITGB5, ITIH4, JMJD7, KCNF1, KCNJ5, KIAA0509, KRT31, LAMP2, LGR4, LMX1B, MAMLD1, MARF1, MBD2, MBNL1,
MIS18A, MVB12B, NAV2, PLXNB2, PPIC, PRDX2, PRR16, PSMD10, RAD50, RBMS1, RFX5, RGS9, RPAIN, SLCO5A1, ST7, STK38, STMN1, TAFAZZIN, TAX1BP1, TCF3, TFPI, WSB1, YRDC

Set: CPC012 PC3 6H-BRD-K88710727-10.0
